# BRD-A24021119_NCGC00183696-01_A375_24.0_h_10.0_um

Organism: Homo sapiens
Source: Harmonizome dataset LINCS L1000 CMAP Signatures of Differentially Expressed Genes for Small Molecules
Set type: small molecule perturbation
Association: gene-small molecule associations by differential expression of gene following small molecule perturbation
Measurement: gene expression by L1000 assay

Increased expression (184):
HILPDA, CBLB, VEGFC, ZMAT3, SLCO4A1, FILIP1L, FCGBP, VEGFA, PDGFA, MOSPD1, PLCB4, GPX2, HES1, NT5E, FN1, ALDOC, CYP1B1, INHBA, ZNF12, SCGB2A1, PDLIM4, KRT81, EGR1, GOLGA8B, SLC39A14,
COL14A1, SERPINE1, ANGPTL2, LXN, JUNB, SLC2A3, COL8A2, SOX9, ACKR3, SULF1, TAF1D, BNIP3, GBE1, PMAIP1, GJA1, ISG20, IL11, SIK1, DDAH1, MMP7, LGR5, VLDLR, LARP6, KCNJ2, ATF3,
CTSK, TGFB2, DDB2, BTG2, ADAMTS5, OSER1, TMEM45A, MAFF, DUSP5, PDLIM5, JUN, PTGER4, CLDN3, PLTP, SAMD4A, INHBB, DKK3, BCL2L1, RRAD, CDKN1A, NUPR1, CD24, NR4A1, AREG, ODC1,
ETS1, KLK6, NEAT1, FAS, DDIT3, DNAJB9, AMIGO2, IFI27, GREM1, RND3, ADM, STC2, P4HA1, TFF3, SLC25A36, ZNF292, DUSP10, FAM13A, PLAU, PPP1R15A, EGR2, GOLGA8A, RGS2, IGFBP3, GABRP,
DEPP1, MMP3, FHL2, RSL1D1, NEDD9, TFRC, DNAJB2, MMP10, 1060P11.3, MICAL2, SCG5, DUSP1, BHLHE40, PAPSS2, BHLHE41, TRIM29, SEMA3C, DYRK3, LY96, MT1X, MME, SNAI2, ENO2, EPHA2, OLFM4,
ZNF195, S100A9, CHI3L1, DCN, ZFP36L2, GADD45B, PSD3, MXI1, TMEM158, BNIP3L, GADD45A, CD55, LIF, RUBCNL, KRT23, KLF4, MYC, GLRX, ORM1, CSGALNACT2, MMP1, CHIC2, ADRB2, PLK2, G0S2,
IL33, HK2, HBEGF, GEM, NCF2, HSD11B1, BTG1, SESN1, F3, NDRG1, SLC12A2, CEP15, TRIM22, KCNK1, EGFR, P4HA2, CCN2, HEPH, S100A8, CCN1, PLOD2, ADAMTS1, CADM1, SQSTM1, SFRP4,
SLPI, SLC5A6, STC1, TNFRSF12A, GSPT2, LAMC2, RIOK3, SCGB1D2, CHAC1

Decreased expression (142):
- ADCY9 (adenylate cyclase 9)
- ADD1 (adducin 1)
- ADGRA3 (adhesion G protein-coupled receptor A3)
- ADGRG6 (adhesion G protein-coupled receptor G6)
- AIM2 (absent in melanoma 2)
- ALDH1A1 (aldehyde dehydrogenase 1 family member A1)
- ANPEP (alanyl aminopeptidase, membrane)
- ARL6IP1 (ARL6 interacting reticulophagy regulator 1)
- ASPM (assembly factor for spindle microtubules)
- ATAD2 (ATPase family AAA domain containing 2)
- AURKA (aurora kinase A)
- BIRC5 (baculoviral IAP repeat containing 5)
- BST2 (bone marrow stromal cell antigen 2)
- BUB1 (BUB1 mitotic checkpoint serine/threonine kinase)
- CCNA2 (cyclin A2)
- CCNB1 (cyclin B1)
- CCNB2 (cyclin B2)
- CCNF (cyclin F)
- CDCA3 (cell division cycle associated 3)
- CDH19 (cadherin 19)
- CDKN3 (cyclin dependent kinase inhibitor 3)
- CENPA (centromere protein A)
- CENPF (centromere protein F)
- CENPU (centromere protein U)
- CEP55 (centrosomal protein 55)
- CIT (citron rho-interacting serine/threonine kinase)
- CKAP2 (cytoskeleton associated protein 2)
- COL3A1 (collagen type III alpha 1 chain)
- CPD (carboxypeptidase D)
- CPT1A (carnitine palmitoyltransferase 1A)
- DAG1 (dystroglycan 1)
- DEPDC1 (DEP domain containing 1)
- DLGAP5 (DLG associated protein 5)
- ELAVL1 (ELAV like RNA binding protein 1)
- ELOVL2 (ELOVL fatty acid elongase 2)
- ERBB3 (erb-b2 receptor tyrosine kinase 3)
- ESPL1 (extra spindle pole bodies like 1, separase)
- FARP1 (FERM, ARH/RhoGEF and pleckstrin domain protein 1)
- FBLN1 (fibulin 1)
- FGFR3 (fibroblast growth factor receptor 3)
- FKBP5 (FKBP prolyl isomerase 5)
- FOXM1 (forkhead box M1)
- FZD2 (frizzled class receptor 2)
- GPSM2 (G protein signaling modulator 2)
- GRB14 (growth factor receptor bound protein 14)
- GTSE1 (G2 and S-phase expressed 1)
- HJURP (Holliday junction recognition protein)
- HLA-DMA (major histocompatibility complex, class II, DM alpha)
- HLA-DQB1 (major histocompatibility complex, class II, DQ beta 1)
- HMGB3 (high mobility group box 3)
- HMMR (hyaluronan mediated motility receptor)
- HNRNPA2B1 (heterogeneous nuclear ribonucleoprotein A2/B1)
- HNRNPA3 (heterogeneous nuclear ribonucleoprotein A3)
- HNRNPM (heterogeneous nuclear ribonucleoprotein M)
- HOXB7 (homeobox B7)
- HSPA1A (heat shock protein family A (Hsp70) member 1A)
- HSPB1 (heat shock protein family B (small) member 1)
- IGF2BP3 (insulin like growth factor 2 mRNA binding protein 3)
- IGSF3 (immunoglobulin superfamily member 3)
- IMPA2 (inositol monophosphatase 2)
- INPP5F (inositol polyphosphate-5-phosphatase F)
- JADE2 (jade family PHD finger 2)
- KIF11 (kinesin family member 11)
- KIF18B (kinesin family member 18B)
- KIF20A (kinesin family member 20A)
- KIF23 (kinesin family member 23)
- KIF2C (kinesin family member 2C)
- KIF4A (kinesin family member 4A)
- KRT18 (keratin 18)
- LBR (lamin B receptor)
- LGALS2 (galectin 2)
- LMNB1 (lamin B1)
- LMNB2 (lamin B2)
- LPCAT1 (lysophosphatidylcholine acyltransferase 1)
- MAGEA3 (MAGE family member A3)
- MAGEA6 (MAGE family member A6)
- MBOAT7 (membrane bound acylglycerophosphatidylinositol O-acyltransferase MBOAT7)
- MCM10 (minichromosome maintenance 10 replication initiation factor)
- MCM3 (minichromosome maintenance complex component 3)
- MCM5 (minichromosome maintenance complex component 5)
- MCM6 (minichromosome maintenance complex component 6)
- MKI67 (marker of proliferation Ki-67)
- MSH6 (mutS homolog 6)
- MX2 (MX dynamin like GTPase 2)
- NCAPD2 (non-SMC condensin I complex subunit D2)
- NCAPG (non-SMC condensin I complex subunit G)
- NCAPH (non-SMC condensin I complex subunit H)
- NEFH (neurofilament heavy chain)
- NEIL3 (nei like DNA glycosylase 3)
- NEK2 (NIMA related kinase 2)
- NETO2 (neuropilin and tolloid like 2)
- NIPSNAP1 (nipsnap homolog 1)
- NMT1 (N-myristoyltransferase 1)
- NMU (neuromedin U)
- NQO1 (NAD(P)H quinone dehydrogenase 1)
- NQO2 (N-ribosyldihydronicotinamide:quinone dehydrogenase 2)
- NR2F2 (nuclear receptor subfamily 2 group F member 2)
- NR2F6 (nuclear receptor subfamily 2 group F member 6)
- NUSAP1 (nucleolar and spindle associated protein 1)
- OIP5 (Opa interacting protein 5)
- PACSIN3 (protein kinase C and casein kinase substrate in neurons 3)
- PBK (PDZ binding kinase)
- PDS5A (PDS5 cohesin associated factor A)
- PDZK1 (PDZ domain containing 1)
- PIMREG (PICALM interacting mitotic regulator)
- PIP4K2A (phosphatidylinositol-5-phosphate 4-kinase type 2 alpha)
- PITX1 (paired like homeodomain 1)
- PLK1 (polo like kinase 1)
- POLE2 (DNA polymerase epsilon 2, accessory subunit)
- PON2 (paraoxonase 2)
- PPP1CA (protein phosphatase 1 catalytic subunit alpha)
- PRC1 (protein regulator of cytokinesis 1)
- PSRC1 (proline and serine rich coiled-coil 1)
- PTTG1 (PTTG1 regulator of sister chromatid separation, securin)
- RAB8A (RAB8A, member RAS oncogene family)
- RACGAP1 (Rac GTPase activating protein 1)
- SELL (selectin L)
- SEPHS1 (selenophosphate synthetase 1)
- SFTPB (surfactant protein B)
- SHCBP1 (SHC binding and spindle associated 1)
- SLC22A5 (solute carrier family 22 member 5)
- SNX10 (sorting nexin 10)
- SORBS3 (sorbin and SH3 domain containing 3)
- SOX2 (SRY-box transcription factor 2)
- SPAG5 (sperm associated antigen 5)
- SPARC (secreted protein acidic and cysteine rich)
- SPC25 (SPC25 component of NDC80 kinetochore complex)
- SRSF1 (serine and arginine rich splicing factor 1)
- SRSF2 (serine and arginine rich splicing factor 2)
- STMN1 (stathmin 1)
- TACC3 (transforming acidic coiled-coil containing protein 3)
- TAF9B (TATA-box binding protein associated factor 9b)
- TBL1X (transducin beta like 1 X-linked)
- TFPI (tissue factor pathway inhibitor)
- TMPO (thymopoietin)
- TMT1A (thiol methyltransferase 1A)
- TOP2A (DNA topoisomerase II alpha)
- TPX2 (TPX2 microtubule nucleation factor)
- TROAP (trophinin associated protein)
- TSPAN13 (tetraspanin 13)
- UBE2S (ubiquitin conjugating enzyme E2 S)
- VCAN (versican)
